Pimosertib
Homo sapiens, Enrichr library LINCS L1000 Chem Pert Consensus Sigs

Set type: genes differentially expressed after treatment with a drug or compound
Resource: https://maayanlab.cloud/sigcom-lincs/#/Download

Up-regulated or higher (248):
A2M, ACAT2, ACTA2, ADAMTS1, ADRB2, ARMCX2, ARMCX6, ASCC3, ATP2B4, BACE2, BEX1, BEX4, BID, BTG1, CADM1, CASP7, CCDC85B, CCL19, CCL21, CCN2, CCNG1, CCR2, CD44, CD9, CDC34,
CDKN2AIP, CEACAM1, CFD, CHGB, CHI3L2, CHMP4A, CHMP6, CHST12, CHST7, CLCA4, CLDN5, CLU, COG5, CPS1, CPVL, CR2, CREB1, CRLF1, CSTA, CTSC, CTSH, CTSZ, CXADR, CXCL12, CYTL1,
DDX21, DHCR7, DLC1, DLK1, DNAJB6, DNASE1L3, DSE, DUSP5, EFHD1, ELF5, EMC3, ENPP1, ENPP2, ERMP1, FADS2, FAS, FASN, FCER1A, FCN1, FKBP1B, FMO2, FST, FSTL1, FZD10, G0S2,
GAB2, GABRP, GADD45A, GALC, GAS6, GJA1, GLIPR1, GLRX5, GNA15, GNAL, GNAQ, GNG11, GPR65, GPX3, GZMB, HACD3, HAS2, HBD, HERPUD1, HLA-DRA, HMGA1, HMGCS1, HOPX, IARS2, ID4,
IGFBP2, IL11RA, IL13RA2, IL1RN, INSM1, ITFG1, ITGA7, ITM2C, JAM3, JCHAIN, KANK1, KCTD12, KHNYN, KIF2A, KLHL21, KLK5, KRT13, KRT14, KRT15, KRT19, KRT23, KRT5, KYNU, LAP3, LAT2,
LGALS3, LONP2, LPAR1, LPAR6, LRCH4, LRPAP1, LSP1, LST1, LTB, LTF, LXN, LY6D, LY86, LYPD3, LYZ, MAN1A1, MAP7, MAPKAPK3, MED28, MEIS2, MMD, MSH2, MYBL1, MYLK, NDN,
NGDN, NID2, NKG7, NOVA1, NSG1, NUDCD3, OLFM4, OPN3, PALMD, PCP4, PDZRN3, PEG3, PELO, PIP, PKIA, PLIN2, PLXNC1, PNMA8A, PRKCB, PRUNE2, PSAP, PTEN, PTN, QDPR, QPCT,
RBM47, RFTN1, RGS5, RNASE6, RNF144A, RPS5, RREB1, RRS1, RTN1, S100P, SASH1, SCARA3, SCG5, SCGB2A2, SDC2, SELENOP, SELP, SERPINB2, SERPINF1, SERPINI1, SETBP1, SLAMF7, SLC14A1, SLC16A6, SLC25A11,
SLC35G2, SORT1, SOX9, SPAG16, SQLE, SRC, SRPX, STK26, TARP, TAX1BP3, TBC1D4, TBC1D8, TBX3, TCL1A, TCTA, TENT5A, TESC, TFPI2, TGFBI, TGFBR3, TIAM1, TIMP1, TJP2, TM4SF1, TM9SF3,
TMEM158, TMEM40, TMPRSS3, TMT1A, TNFSF13, TRAT1, TRIP6, TRPS1, TSPAN13, TSPYL5, TTC39A, TUBA1A, TYRP1, UCHL1, UQCRH, USP6NL, VIM, VPS4B, VTCN1, WNT5A, XYLT1, ZKSCAN1, ZNF185

Down-regulated or lower (248):
ABAT, ACAA1, ACKR3, ACOT7, ADAR, ADGRE1, ADH5, AKR1C3, ALDH3B2, ALPL, AMIGO2, ANKRD10, ANKRD36, ANPEP, ANXA3, ANXA4, APOE, AREG, ARG2, ASS1, ATP1A1, ATP5MC2, ATP8B1, ATP9A, BHMT,
BIK, BMI1, BPHL, C1QTNF3, CAB39, CACNA2D2, CARD10, CAV2, CCDC88A, CCL2, CCL4, CDC25B, CDC42, CDCP1, CDH2, CDK5RAP3, CDKN2A, CELSR1, CEMIP, CMC2, CNDP2, COBL, COL5A1, CST1, CST4,
CXCL2, CXCL8, CYP4F3, DAPK1, DCHS1, DEFB1, DEPTOR, DIRAS2, DNAJC6, DPYSL3, DRAM1, DSP, DST, EFHC1, EFNA1, EFR3A, EGR2, EGR3, ENC1, ENOPH1, EPCAM, EPHA3, ERBB3, ERBB4, EVI2A,
EXOSC4, EXT1, F2RL1, F8, FABP1, FABP6, FBLN1, FBP1, FCGR3B, FEZ1, FGFR4, FOLR1, FOSB, FTH1, FZD5, GADD45B, GADD45G, GALNS, GGCT, GNAI1, GPM6A, GRIA2, HABP2, HEY1, HK1,
HNRNPL, HS3ST3A1, HSPA12A, HSPG2, ID3, IFITM2, IFITM3, IFRD2, IFT20, IGSF3, IKBKE, IQGAP2, IRAK3, ITGAV, ITPR3, JUNB, KCNJ16, KCNK1, KIF1A, KLF11, KLF2, KRT18, KRT8, L1CAM, LAMC2,
LIMCH1, LOX, LOXL2, LPAR2, MACF1, MAGEA3, MAGEA6, MAGED2, ME1, MGAM, MICAL2, MLXIP, MMP12, MN1, MPPED2, MST1R, MTCH1, MTCL1, MTRR, MXRA5, MYOF, MYRF, NAT1, NNMT, NPR3,
NQO2, NR4A2, NRXN3, NUDT4, NUPR1, ODC1, OLR1, OSBPL10, OSMR, PAH, PBLD, PCSK6, PDGFRA, PDLIM3, PFKL, PFKP, PIN1, PLAT, PLEKHB1, PLLP, PLPPR1, PMP2, PODXL, PPIB, PPP1CA,
PRKCH, PRR11, PRSS21, PTPRZ1, PTS, PVALB, R3HDM4, RAB17, RAC1, RASGRP1, RB1, RBP1, REPS2, RHOBTB3, RIPK2, RUNX1, SCARB2, SCRG1, SDC3, SDC4, SEC31A, SERF2, SERPINA3, SERPINE2, SERPINH1,
SFN, SFTPA2, SGK1, SLC25A14, SLC2A5, SLC37A4, SLC39A14, SLC3A1, SLC4A4, SLC7A7, SLCO1B3, SLIT2, SNX10, SPAG5, SPP1, SPR, SRGN, SRPRA, STC1, STK39, SULF1, SUPV3L1, SYNM, TAGLN2, TANC2,
TAPBP, TBC1D16, TCIM, TF, TGFBR2, THBS2, TMEM100, TNNT1, TNS3, TPPP3, TREM1, TRIB2, TRIM36, TRPM4, TUBB2B, VAV3, VSIG4, WASL, YTHDF1, ZCCHC14, ZNF160, ZNF586, ZNF721
